Gene set: CNNM4
Organism: Homo sapiens
Source: Harmonizome dataset CM4AI KOLF21J CRISPRi Gene Perturbation Atlas
Set type: gene perturbation
Association: gene-gene perturbation associations by differential expression of gene A following perturbation of gene B
Measurement: gene expression by RNA-seq
cyclin and CBS domain divalent metal cation transport mediator 4. This gene encodes a member of the ancient conserved domain containing protein family. Members of this protein family contain a cyclin box motif and have structural similarity to the cyclins. The encoded protein may play a role in metal ion transport. Mutations in this gene are associated with Jalili syndrome which consists of cone-rod dystrophy and amelogenesis imperfecta. [provided by RefSeq, Feb 2010] (NCBI Entrez Gene Database, 26504)

Increased expression (226):
SLC26A7 DUSP10 CDKN2B GFAP NFAM1 SFXN2 FLI1 SP7 BRINP2 NRROS CXCL1 SGPP2 OR10A2 SLC26A3 ADGRE3 SERPINA11 CELF3 CABP4 SCGB3A1 GFRA3 PCDHB1 DGAT2L6 UPB1 PTGER3 PTGER1
SGCG BTBD19 PITX3 ISLR2 OTX1 TMEM88 LANCL3 FOXB2 MMP10 ANXA8 NPB ZNF705A ZSCAN22 MROH2B SHISA7 CX3CR1 ADAT3 B3GNT6 ETV7 ETV2 CFAP53 NWD1 PADI4 SPMIP11 FMO1
C20orf202 PRPF40B PIRT FOXC2 WNT16 LY6K MROH5 CFAP52 SHC4 ST6GALNAC2 PCDHGA9 THSD8 LOC122526780 LY6L JAML CCDC163 CALHM5 GGTA1 CFAP65 VSIR PLG MPPED1 CNTFR LIPF FAM3B
SIX3 SIX2 TMPRSS11F LURAP1L C7orf25 FGF20 ZNF503 PEMT ACOT4 MTNR1B S100G CCR9 EXOC3L1 TMEM179 ARHGEF38 BHLHA9 ZIC4 MSX1 GOLGA6L4 ITK SLC26A9 GABRG1 OR13G1 DRC1 SYT5
CXCR6 CLRN2 BTNL8 RSPH10B2 ZDHHC11B MAMDC4 SYNE3 SLC17A1 RSAD2 CCDC152 PDCL2 CRYBA1 TRIML1 GOLGA8R SKAP2 SLC52A1 TMEM50B FIBIN RIBC2 RAB27B ART3 TCAP RGS8 CD28 SLA
TSPAN16 TPTE2 FAM151A SNRNP200 KLK6 TEX11 EGR2 CHI3L2 ISLR MUC16 SMIM22 KRT15 CSPG4 TCF21 PRSS54 PRSS53 CYP2C19 CSMD1 TP63 MAPK15 TMIGD3 CFD FUT3 PATE1 RERGL
HSF5 THEM6 LRRC31 SYTL4 KCNH3 SNTN PAG1 SLC5A5 CCDC170 CCDC177 DIABLO CMTM2 GPATCH1 CCDC86 GALNTL6 PPIL6 AOAH ETFDH GABRG2 ZBTB3 LRP6 ATP5MF NALF1 PLEKHB1 ZNF114
HLA-A TRAM1L1 CYP4Z1 CAV3 ZSCAN30 LGR5 SOAT1 EFCAB8 XRCC4 LARGE2 CLINT1 CEP63 MALL CCM2 SLC35C1 EPB41L4B NPIPB4 TSR1 HSPBAP1 DGKE APEX1 SESN1 UPP1 ACSS3 SLC5A3
RALGAPA2 HADHA HSF2 FOXO1 STMN1 MMGT1 UBE2H RIF1 RABGEF1 CHMP5 FBXW11 DUSP1 NKD1 CRADD C1orf159 SLBP MCM4 ACOT11 DDX6 PCBD1 EML2 SCFD2 PCYT2 F2R ZNF608
KLHL8

Decreased expression (145):
- SPTLC3 (serine palmitoyltransferase long chain base subunit 3)
- CRB3 (crumbs cell polarity complex component 3)
- MROH8 (maestro heat like repeat family member 8)
- SPEF2 (sperm flagellar and cilia associated 2)
- FSIP1 (fibrous sheath interacting protein 1)
- JMJD4 (jumonji domain containing 4)
- EZH2 (enhancer of zeste 2 polycomb repressive complex 2 subunit)
- SLC16A14 (solute carrier family 16 member 14)
- SNTA1 (syntrophin alpha 1)
- LRTM1 (leucine rich repeat transmembrane protein 1)
- SIAE (sialic acid acetylesterase)
- AMACR (alpha-methylacyl-CoA racemase)
- FAM78A (family with sequence similarity 78 member A)
- CDPF1 (cysteine rich DPF motif domain containing 1)
- SLC22A2 (solute carrier family 22 member 2)
- TNFAIP2 (TNF alpha induced protein 2)
- MISO1 (mitochondrial inner membrane subdomain organizer 1)
- ZBTB45 (zinc finger and BTB domain containing 45)
- AIF1 (allograft inflammatory factor 1)
- FAM131A (family with sequence similarity 131 member A)
- ZNF765 (zinc finger protein 765)
- EVA1A (eva-1 homolog A, regulator of programmed cell death)
- CNNM4 (cyclin and CBS domain divalent metal cation transport mediator 4)
- HLA-DRB1 (major histocompatibility complex, class II, DR beta 1)
- SCN7A (sodium voltage-gated channel alpha subunit 7)
- ZNF619 (zinc finger protein 619)
- METTL27 (methyltransferase like 27)
- GDA (guanine deaminase)
- HSD3B7 (hydroxy-delta-5-steroid dehydrogenase, 3 beta- and steroid delta-isomerase 7)
- REEP1 (receptor accessory protein 1)
- MMP19 (matrix metallopeptidase 19)
- SCARA5 (scavenger receptor class A member 5)
- DOT1L (DOT1 like histone lysine methyltransferase)
- SYTL3 (synaptotagmin like 3)
- RLN1 (relaxin 1)
- CD101 (CD101 molecule)
- C1orf116 (chromosome 1 open reading frame 116)
- FAM161B (FAM161 centrosomal protein B)
- SPNS2 (SPNS lysolipid transporter 2, sphingosine-1-phosphate)
- RASSF9 (Ras association domain family member 9)
- SERTM1 (serine rich and transmembrane domain containing 1)
- CHRNA10 (cholinergic receptor nicotinic alpha 10 subunit)
- RBM33 (RNA binding motif protein 33)
- RAI2 (retinoic acid induced 2)
- SHC2 (SHC adaptor protein 2)
- GPR22 (G protein-coupled receptor 22)
- TAS2R31 (taste 2 receptor member 31)
- OR2A7 (olfactory receptor family 2 subfamily A member 7)
- MIER2 (MIER family member 2)
- OR2A14 (olfactory receptor family 2 subfamily A member 14)
- CYP11A1 (cytochrome P450 family 11 subfamily A member 1)
- CSF2RA (colony stimulating factor 2 receptor subunit alpha)
- SLC10A1 (solute carrier family 10 member 1)
- PRR19 (proline rich 19)
- CNTN3 (contactin 3)
- KCND1 (potassium voltage-gated channel subfamily D member 1)
- ASB9 (ankyrin repeat and SOCS box containing 9)
- HTRA3 (HtrA serine peptidase 3)
- AHCYL1 (adenosylhomocysteinase like 1)
- C2orf72 (chromosome 2 open reading frame 72)
- ACP3 (acid phosphatase 3)
- SERPINB4 (serpin family B member 4)
- MEIS3 (Meis homeobox 3)
- CXCL14 (C-X-C motif chemokine ligand 14)
- SCT (secretin)
- MEOX2 (mesenchyme homeobox 2)
- ACSM1 (acyl-CoA synthetase medium chain family member 1)
- PTPRN (protein tyrosine phosphatase receptor type N)
- MPZL2 (myelin protein zero like 2)
- TTBK1 (tau tubulin kinase 1)
- BBS5 (Bardet-Biedl syndrome 5)
- KCNK2 (potassium two pore domain channel subfamily K member 2)
- FPGT (fucose-1-phosphate guanylyltransferase)
- RAB40A (RAB40A, member RAS oncogene family)
- FCGR2A (Fc gamma receptor IIa)
- TUBA8 (tubulin alpha 8)
- ATP2C2 (ATPase secretory pathway Ca2+ transporting 2)
- S100A14 (S100 calcium binding protein A14)
- KCNS1 (potassium voltage-gated channel modifier subfamily S member 1)
- COL6A6 (collagen type VI alpha 6 chain)
- WNT3 (Wnt family member 3)
- IGSF5 (immunoglobulin superfamily member 5)
- ZNF655 (zinc finger protein 655)
- ARRB2 (arrestin beta 2)
- C2 (complement C2)
- COX5B (cytochrome c oxidase subunit 5B)
- DNAJB14 (DnaJ heat shock protein family (Hsp40) member B14)
- RASSF7 (Ras association domain family member 7)
- TEAD4 (TEA domain transcription factor 4)
- ISCA1 (iron-sulfur cluster assembly 1)
- PTCD2 (pentatricopeptide repeat domain 2)
- ZNF501 (zinc finger protein 501)
- OXSM (3-oxoacyl-ACP synthase, mitochondrial)
- NAXD (NAD(P)HX dehydratase)
- RAB11FIP3 (RAB11 family interacting protein 3)
- PCSK5 (proprotein convertase subtilisin/kexin type 5)
- SMARCD3 (SWI/SNF related BAF chromatin remodeling complex subunit D3)
- FSBP (fibrinogen silencer binding protein)
- CSRNP3 (cysteine and serine rich nuclear protein 3)
- MEF2A (myocyte enhancer factor 2A)
- C6orf47 (chromosome 6 open reading frame 47)
- C2orf42 (chromosome 2 open reading frame 42)
- H3C2 (H3 clustered histone 2)
- CPSF6 (cleavage and polyadenylation specific factor 6)
- RGS14 (regulator of G protein signaling 14)
- MRPL52 (mitochondrial ribosomal protein L52)
- SERTAD1 (SERTA domain containing 1)
- HHIP (hedgehog interacting protein)
- AMD1 (adenosylmethionine decarboxylase 1)
- PLEKHA8 (pleckstrin homology domain containing A8)
- BPHL (biphenyl hydrolase like)
- VAT1 (vesicle amine transport 1)
- FUBP3 (far upstream element binding protein 3)
- ATF7 (activating transcription factor 7)
- DUSP12 (dual specificity phosphatase 12)
- EDNRB (endothelin receptor type B)
- NOSTRIN (nitric oxide synthase trafficking)
- KLHL32 (kelch like family member 32)
- MRPS34 (mitochondrial ribosomal protein S34)
- TMEM240 (transmembrane protein 240)
- PPM1M (protein phosphatase, Mg2+/Mn2+ dependent 1M)
- ARCN1 (archain 1 coat protein complex I subunit delta)
- SRSF7 (serine and arginine rich splicing factor 7)
- EPHA6 (EPH receptor A6)
- SLC7A1 (solute carrier family 7 member 1)
- GNAQ (G protein subunit alpha q)
- ZBED5 (zinc finger BED-type containing 5)
- MCM7 (minichromosome maintenance complex component 7)
- MXD1 (MAX dimerization protein 1)
- TRMT61A (tRNA methyltransferase 61A)
- LRRC17 (leucine rich repeat containing 17)
- PPA1 (inorganic pyrophosphatase 1)
- PHF14 (PHD finger protein 14)
- PAQR4 (progestin and adipoQ receptor family member 4)
- MIEF1 (mitochondrial elongation factor 1)
- RCHY1 (ring finger and CHY zinc finger domain containing 1)
- TMX3 (thioredoxin related transmembrane protein 3)
- PET117 (PET117 cytochrome c oxidase chaperone)
- CEP128 (centrosomal protein 128)
- FOXP4 (forkhead box P4)
- SERTAD4 (SERTA domain containing 4)
- REEP3 (receptor accessory protein 3)
- NRP1 (neuropilin 1)
- SPATA13 (spermatogenesis associated 13)
- HAUS3 (HAUS augmin like complex subunit 3)
